GSE203181 0 V 1 PHOSPHORAMIDON HUMAN
Homo sapiens, Enrichr library RummaGEO DrugPerturbations 2025

Study: GSE203181
Set type: genes differentially expressed after treatment with a drug or compound
Resource: https://rummageo.com/

Up-regulated or higher (1621):
AAMDC, AASS, ABCA3, ABCA5, ABCA7, ABCB10, ABCD3, ABHD15, ABHD16A, ABI2, ABLIM1, ABTB2, ACACB, ACADSB, ACADVL, ACBD6, ACBD7, ACER2, ACOT7, ACP6, ACSBG1, ACSL1, ACSL3, ACTR3C, ADAM22,
ADAM8, ADAMTS12, ADAMTS15, ADAMTS3, ADAMTS9, ADCY1, ADGRA3, ADGRG2, ADGRV1, ADI1, ADIPOR1, ADIPOR2, ADRA1A, ADSS1, AFDN, AFF1, AFG2A, AFG3L2, AGFG1, AGO3, AK9, AKR7A2, AKR7A3, ALDH3A2, ALG10B,
ALG6, ALKBH5, ALOX15, ALPK1, ALPK3, ALS2, ANKH, ANKRD1, ANKRD13A, ANKRD33B, ANKRD9, ANLN, ANO6, ANP32E, AP1S3, AP3B2, AP3M1, AP3M2, APAF1, API5, APLP1, APLP2, ARAP2, ARFGEF3, ARHGAP11A,
ARHGAP19, ARHGAP26, ARHGAP33, ARHGAP9, ARHGEF10, ARHGEF12, ARHGEF39, ARID1A, ARL10, ARL15, ARL6, ARL6IP1, ARL6IP6, ARMH4, ARNT2, ARRDC1, ARRDC4, ARSD, ARX, ASF1B, ASRGL1, ATAD2, ATCAY, ATF3, ATF7IP,
ATG16L2, ATG2B, ATG4B, ATL2, ATP10D, ATP11A, ATP1B2, ATP2A2, ATP6AP2, ATP6V1A, ATP7A, ATRIP, ATRN, ATRNL1, ATXN1L, AURKA, AURKB, AZIN1, B3GNT2, B4GALNT1, B4GALNT2, B4GALT4, B4GALT6, B4GAT1, BACE1,
BAHCC1, BAIAP3, BARD1, BBS1, BBS2, BCAS1, BCKDHA, BCL2A1, BCL2L1, BCL2L11, BEND7, BICC1, BICD1, BICDL1, BIRC5, BLM, BMAL2, BMF, BMP2, BMP8B, BNIP3, BNIP3L, BPGM, BPNT2, BRD2,
BRD7, BRD8, BRI3BP, BRME1, BRMS1L, BSN, BTBD3, BTG2, BTN2A1, BTRC, BUB1, BUB1B, C18orf54, C1orf52, C1QL1, C21orf58, C2orf81, C5, C6orf89, C9orf72, CAB39, CABIN1, CABLES2, CACHD1, CACUL1,
CADPS2, CALM1, CALM2, CALM3, CAMK2G, CAMKV, CAPN5, CAPRIN2, CARHSP1, CARMIL2, CASD1, CASP3, CCDC134, CCDC167, CCDC34, CCDC69, CCDC93, CCL20, CCM2L, CCNA2, CCNB1, CCNB2, CCNE2, CCNF, CCNG2,
CCNI, CCSAP, CD302, CD40, CD9, CDAN1, CDC20, CDC25A, CDC25B, CDC25C, CDC6, CDCA2, CDCA3, CDCA5, CDCA8, CDH24, CDH4, CDHR3, CDK1, CDK12, CDK13, CDK16, CDK19, CDK2, CDK5RAP2,
CDK8, CDKN1B, CDKN2AIP, CDKN2C, CDKN3, CDON, CDS2, CEACAM20, CEMIP2, CENPA, CENPI, CENPL, CENPN, CENPO, CENPU, CENPW, CEP104, CEP112, CEP128, CEP131, CEP19, CEP192, CEP43, CEP55, CEP57L1,
CEP70, CEP76, CEP78, CEP85, CEP97, CGGBP1, CGN, CGREF1, CGRRF1, CHAF1A, CHD6, CHEK2, CHGA, CHGB, CHKA, CHMP1B, CHPT1, CHRNA5, CHSY1, CHUK, CISD2, CKAP2, CKAP2L, CKAP5, CKS1B,
CKS2, CLASP2, CLCC1, CLN5, CLSPN, CLU, CMTM4, CMTM6, CMTR1, CNEP1R1, CNKSR2, CNNM2, CNNM3, CNNM4, COA1, COL14A1, COPS8, CORO1C, CORO2B, COX20, CPEB4, CPNE3, CPOX, CPT1A, CPVL,
CRAT, CREG1, CRNKL1, CRYL1, CSE1L, CSNK1G1, CSPG5, CTNNBIP1, CTR9, CTSV, CXCL13, CXCL16, CYFIP2, CYP2S1, CYP2U1, CYTH2, DAG1, DARS2, DBF4, DBF4B, DCAF7, DCAKD, DCBLD2, DCHS2, DCXR,
DDAH1, DDHD1, DDIAS, DDN, DDX59, DEFB108B, DENND11, DENND4C, DENND6A, DEPDC1, DEPDC1B, DESI2, DGKE, DGKQ, DHDDS, DHFR, DHRS2, DHX29, DHX38, DHX40, DIAPH1, DIAPH3, DIPK2A, DLG5, DLGAP3,
DLGAP5, DLX2, DNA2, DNAH3, DNAH6, DNAJB11, DNAJB6, DNAJC21, DNAJC9, DNAL4, DOCK5, DOCK9, DPF1, DPY19L1, DPY19L2, DPYSL2, DRC10, DRC8, DRC9, DSCC1, DTL, DTX3L, DUSP12, DUT, DYNC1LI1,
DYNC1LI2, DYNLL2, DZIP1, E2F1, E2F2, E2F7, ECE1, EDA, EDEM3, EEFSEC, EEIG1, EEIG2, EFHD1, EFR3B, EGFL7, EGR4, EIF1B, EIF4EBP2, EIF4G2, EIF5A2, ELAVL3, ELOA, ELOVL4, EMB, EMC3,
EMC9, EML4, EML6, EMP2, ENC1, ENDOD1, ENO2, ENO4, ENPP1, ENPP4, ENTPD1, ENY2, EPB41L5, EPHB3, ERBB3, ERCC3, ERCC6, ERCC6L, ERLIN1, ERLIN2, ERMP1, ERO1A, ESCO2, ESPL1, ESYT1,
ETFDH, EVI5L, EXO1, EXO5, EXOC6, EXOC6B, EXOC8, EXT2, EXTL3, EZH2, FA2H, FAABTP, FAF1, FAM110C, FAM111A, FAM117B, FAM13B, FAM149B1, FAM151B, FAM171B, FAM217B, FAM219A, FAM222A, FAM234A, FAM234B,
FAM43A, FAM78A, FAM8A1, FANCA, FANCD2, FANCG, FANCI, FARP2, FAT1, FBXL14, FBXO21, FBXO25, FBXO42, FBXO43, FBXO45, FBXO48, FBXO5, FBXO9, FECH, FEM1B, FEM1C, FGFR1OP2, FGFR2, FGFR3, FHAD1,
FICD, FIG4, FIGNL1, FKBP3, FKBP5, FMN2, FMR1, FN3KRP, FNBP1, FOXA1, FOXE1, FOXM1, FOXN3, FPGT, FSTL1, FTL, FTO, FXR2, FYTTD1, FZD5, FZD6, FZD7, GABARAPL2, GADD45A, GAL3ST4,
GALM, GALNT1, GARRE1, GAS2L3, GATM, GCH1, GCLC, GCLM, GCNT1, GCNT2, GDE1, GDF11, GGH, GIGYF2, GINM1, GINS1, GINS4, GIT1, GJD3, GK5, GKAP1, GLCE, GLDC, GLE1, GLG1,
GLIPR2, GLMN, GLO1, GLRB, GLS2, GLUL, GLYR1, GMNN, GMPR, GNA11, GNAZ, GNG10, GNPAT, GOLGA1, GOLGA8N, GOLM2, GOLT1A, GPC5, GPD2, GPRC5A, GPSM2, GRAMD1C, GREB1L, GRHL1, GRIK3,
GRIN3B, GRK5, GRK6, GSDMB, GSTM3, GSTZ1, GTSE1, GXYLT1, H1-0, H1-10, H2AC19, H2AJ, H2AX, H2AZ2, HABP4, HACD2, HACE1, HAGH, HAP1, HASPIN, HAT1, HAUS3, HBA1, HBEGF, HCN2,
HCN4, HEATR5B, HECTD3, HECTD4, HEG1, HELLS, HELZ2, HERC1, HERC5, HES6, HEXB, HEXIM1, HGFAC, HIPK1, HIPK3, HIVEP2, HJURP, HMGB1, HMGB2, HMGB3, HMGN2, HNRNPA2B1, HNRNPH1, HNRNPR, HNRNPU,
HNRNPUL2, HOMER2, HOOK2, HPCAL1, HPCAL4, HPRT1, HPS5, HRH3, HS6ST1, HSD17B4, HSD17B7, HSPA1A, HSPA1B, HSPA4L, HUS1, HYCC1, HYCC2, HYLS1, HYOU1, ICMT, ICOSLG, ID1, ID2, IDE, IDH3A,
IER5, IFFO1, IFFO2, IFI27, IFIT5, IFNAR1, IFNAR2, IFNGR2, IFT122, IFT56, IFTAP, IGF2, IGFBPL1, IGSF3, IL37, IL6, ILRUN, IMPA1, INA, INCENP, INIP, INKA2, INPP1, INPP4A, INPP5A,
INPP5F, INSIG2, INSR, INTS4, INTS7, IPO9, IQGAP3, IRF1, IRF2BP2, ISG20L2, ISOC1, ITFG1, ITGA1, ITGA6, ITGB2, ITPR1, ITPRID2, IYD, JOSD1, KANK2, KANSL1, KANSL1L, KAT6A, KATNAL1, KATNBL1,
KBTBD8, KCNC3, KCTD13, KCTD3, KDELR2, KDM3A, KDM5A, KDM7A, KEL, KHDRBS3, KHK, KHNYN, KIAA1328, KIAA1958, KIAA2013, KIDINS220, KIF11, KIF13B, KIF15, KIF18B, KIF1B, KIF20A, KIF22, KIF23, KIF24,
KIF2C, KIF3A, KIF3B, KIF4A, KIF5C, KIFC1, KIFC2, KLHDC10, KLHL12, KLHL14, KLHL2, KLHL42, KLHL7, KLHL8, KLK14, KLRG2, KMT2A, KNSTRN, KPNA2, KPNA4, KREMEN1, KRTAP11-1, L3MBTL1, LAMP2, LARP6,
LATS1, LATS2, LBP, LBR, LCOR, LDHA, LEFTY1, LETMD1, LFNG, LGMN, LGR4, LIFR, LIMD1, LIN54, LIN7C, LINGO1, LINS1, LIX1L, LMBR1, LMBRD2, LMLN, LMNB1, LMO7, LMTK2, LNPEP,
LNPK, LONRF1, LONRF2, LOXL1, LPCAT1, LPIN2, LRCH3, LRCH4, LRIG1, LRP11, LRP12, LRPAP1, LRRC14, LRRC20, LRRC26, LRRC28, LRRC37B, LRRC49, LRRC58, LRRC8B, LRRC8C, LRRFIP1, LSG1, LTA4H, LTB4R,
MAB21L4, MAD2L1, MAD2L2, MAFA, MAGI3, MAGT1, MAML1, MAN1A1, MAN1A2, MAN2A1, MAN2A2, MAN2B2, MANBA, MANF, MANSC1, MANSC4, MAP2K1, MAP2K4, MAP3K14, MAP3K21, MAP3K3, MAP3K8, MAPK1, MAPK8IP1, MAPK9,
MAPKBP1, MAPRE2, MARK3, MASTL, MAT2A, MBD1, MBOAT2, MBTPS1, MCCD1, MCM10, MCM3AP, MCM8, MCM9, MCMBP, MCOLN3, MDC1, MDGA1, MED13L, MED14, MED21, MEGF9, MELK, MESD, MESP1, METAP1,
METAP2, MFSD11, MFSD6, MGAT4A, MGP, MICA, MICALL2, MICB, MIMS2, MINPP1, MKI67, MKNK1, MLEC, MMP1, MMS22L, MND1, MON2, MPC1, MPP7, MPV17L, MSANTD2, MSH5, MSR1, MT1B, MTBP,
MTCL2, MTFR2, MTMR12, MTMR9, MTOR, MTUS2, MUC4, MXD1, MXD3, MYBL1, MYBL2, MYCBP2, MYEF2, MYLIP, MYO1A, MYO1D, MYO5A, MYO6, MYORG, NADSYN1, NAGA, NANP, NASP, NAT8, NBPF1,
NBPF10, NBPF11, NCAPD2, NCAPD3, NCAPG, NCAPG2, NCAPH, NCBP2, NCEH1, NCKAP1L, NCOA1, NDC1, NDC80, NEBL, NECAP1, NEIL3, NEK2, NELL2, NEMP1, NEMP2, NFATC3, NFIB, NFKB2, NFKBIA, NGFR,
NIPAL3, NMU, NOD1, NOSTRIN, NOTCH2, NOTUM, NOVA1, NOXRED1, NPHP4, NPIPA2, NPNT, NPPB, NPTN, NPTX1, NQO2, NR4A2, NR4A3, NR6A1, NRDC, NRGN, NRIP2, NRIP3, NSD2, NSF, NSMAF,
NSMCE4A, NSUN7, NT5C2, NTN4, NUCKS1, NUDT11, NUDT15, NUP133, NUP155, NUP210, NUP58, NUP62CL, NUP98, NUSAP1, NXF1, NXPH4, OAS3, OCLN, ODF2, OGA, OGDH, OIP5, OR2B2, OR52E4, ORC6,
OS9, OSBPL1A, OSBPL6, OSGEP, OSTM1, OTUD3, P4HA2, P4HTM, PABIR2, PAQR4, PAQR5, PARG, PARP1, PARPBP, PAX2, PBK, PBX3, PCDH17, PCLAF, PCNA, PCNT, PCTP, PCYOX1, PCYOX1L, PDE6D,
PDE8A, PDIK1L, PDK3, PDLIM3, PDP2, PDPK1, PDPR, PDSS2, PDXP, PDZD2, PDZD8, PDZK1, PEAK1, PEG10, PER3, PGAP1, PGBD1, PGM2, PHC2, PHF10, PHF19, PHF20, PHGDH, PHKA2, PHLDB2,
PHLPP2, PHTF1, PHTF2, PHYH, PHYHIPL, PI16, PI4KA, PIAS2, PIGA, PIGH, PIGU, PIGX, PIK3CB, PIK3R3, PIKFYVE, PIM2, PIMREG, PKMYT1, PKN2, PKNOX1, PKNOX2, PKP4, PLA2G12A, PLA2G15, PLCH2,
PLEKHA1, PLEKHA3, PLEKHH1, PLEKHH2, PLK1, PLK4, PLOD2, PLPP7, PMM1, PNMA1, PNMA2, PNPLA2, PNRC2, POC1A, PODXL, POGLUT3, POGZ, POLA1, POLE, POLG2, POLGARF, POLH, POLK, POLN, POLR2A,
POLR2J, POLR3GL, POMGNT2, POU3F2, PPFIBP1, PPIH, PPM1E, PPM1L, PPP1R13B, PPP1R1C, PPP2R1B, PPP2R5A, PPP2R5D, PPP3CA, PPP4R4, PPP6R3, PPTC7, PRC1, PRIM1, PRKAB1, PRKAG1, PRKAR2B, PRKCA, PRKCB, PRKD1,
PRKD2, PRMT2IP, PRMT3, PROZ, PRPF38B, PRPSAP1, PRR11, PRR27, PRRC2A, PRRT3, PSEN1, PSG4, PSMB9, PSME4, PSRC1, PTEN, PTGER3, PTGES3, PTMS, PTPN18, PTPN21, PTPN3, PTPRA, PTPRE, PTPRG,
PTTG1, PTTG1IP, PURA, PWWP2A, QRICH2, R3HDM1, RAB21, RAB26, RAB33A, RAB36, RAB3IP, RABIF, RACGAP1, RAD21, RAD51C, RAD54L, RADX, RALGAPA1, RALGAPA2, RALGPS1, RANBP10, RANBP17, RANBP9, RAP2A, RAPGEF1,
RASD1, RASGEF1B, RASSF4, RAVER2, RBBP7, RBL1, RBM5, RBM6, RC3H2, RCAN1, RCBTB2, RCC1, RCOR1, RECK, REEP1, REEP3, REEP6, RELB, RELL1, RESP18, RETREG2, RETREG3, RFK, RFLNB, RFWD3,
RGN, RHNO1, RHPN2, RIMKLA, RIPK1, RMC1, RMI2, RMND5A, RNASE3, RNF10, RNF103, RNF130, RNF135, RNF157, RNF166, RNF19B, RNF20, RNF24, RNF26, RNFT2, RNGTT, ROBO1, ROGDI, RPAIN, RPL39L,
RPRD1A, RPS6KA1, RPS6KA5, RPS6KB1, RPSA2, RRAGD, RRM1, RRM2, RRM2B, RSBN1, RSPH10B, RSPH3, RSRC1, RTKN2, RTL5, RTN1, RTN3, RTTN, RUMY1, RUMY3, RUMY4, RUNX1, RUSC1, SACK1D, SAE1,
SAMD4A, SAMHD1, SAP30, SAPCD2, SAR1B, SARAF, SCAMP3, SCARB2, SCARF2, SCD5, SCLT1, SCML1, SCML2, SCN5A, SCPEP1, SCUBE3, SDC2, SDK1, SEC11C, SEC14L2, SEC22C, SEC31B, SEL1L, SELENOT, SELPLG,
SEMA4D, SEMA4F, SEMA6A, SEMA6C, SENP2, SENP5, SERPINA6, SERPINI1, SESN1, SESN2, SESN3, SFI1, SFMBT1, SFPQ, SGCB, SGMS2, SGO1, SGTB, SH3BP4, SH3GLB2, SH3PXD2A, SHCBP1, SHE, SHISA2, SHISA8,
SHISA9, SHROOM2, SIAE, SIGLEC10, SIRT1, SIX2, SKA1, SKA3, SKAP2, SKI, SKIC8, SLAIN1, SLC12A2, SLC12A6, SLC20A2, SLC22A23, SLC22A5, SLC23A1, SLC25A15, SLC25A17, SLC25A21, SLC25A30, SLC25A4, SLC25A42, SLC25A44,
SLC26A5, SLC2A13, SLC35A1, SLC35E3, SLC37A1, SLC38A3, SLC39A9, SLC40A1, SLC44A1, SLC49A4, SLC4A8, SLC5A3, SLC6A4, SLC71A2, SLC7A2, SLC9A1, SLC9A2, SLC9D1, SLF1, SLF2, SLIT2, SLX4, SMAD5, SMAD9, SMARCC2,
SMC1A, SMIM35, SMTNL2, SNAPC3, SNRNP48, SNX14, SNX19, SNX29, SOD2, SORBS1, SORL1, SORT1, SOS1, SOS2, SOWAHB, SOX11, SP3, SP4, SP9, SPAG1, SPAG5, SPAG9, SPATA7, SPC24, SPC25,
SPDL1, SPDYA, SPDYE2, SPECC1L, SPG11, SPHK1, SPICE1, SPIDR, SPIN4, SPOPL, SPPL2A, SQLE, SRD5A1, SRGAP2, SRGAP2B, SRGAP2C, SRR, SRSF4, SRXN1, SS18, SSH2, ST3GAL3, STAG3, STARD9, STIL,
STIM2, STIMATE, STK17B, STK24, STK35, STK39, STMN1, STMP1, STON1-GTF2A1L, STOX1, STOX2, STRADA, STRIP2, STRN, STS, STX12, STX17, STXBP1, SUCO, SUN1, SUN2, SUPT16H, SUSD2, SUV39H1, SV2A,
SVIL, SVIP, SYAP1, SYDE2, SYN1, SYN2, SYNJ1, SYNJ2BP, SYNM, SYNRG, SYPL1, SYT12, SYT7, TACC1, TACC3, TAF15, TAF2, TAF3, TAF4, TAF5, TAFAZZIN, TAPBPL, TARBP1, TARS3, TBC1D1,
TBC1D31, TBC1D5, TBC1D7, TBC1D8, TBCD, TCAF1, TCAF2, TCF19, TCTN2, TCTN3, TDRKH, TEAD1, TECR, TEDDM1, TEKT3, TENT4A, TENT4B, TENT5C, TEP1, TESK2, TEX2, TF, TFAP2A, TFCP2L1, TGFA,
TGFBR1, TGIF1, TGOLN2, THADA, THEM6, TICRR, TIGD3, TIMD4, TK1, TLNRD1, TLR2, TMED8, TMEM106C, TMEM120B, TMEM170A, TMEM170B, TMEM209, TMEM245, TMEM38B, TMEM47, TMEM50A, TMEM50B, TMEM59, TMEM8B, TMEM97,
TMOD2, TMPO, TMSB15B, TMTC2, TMTC3, TMX4, TNFRSF10D, TNFRSF11A, TNKS, TNPO1, TNRC6C, TNXB, TOGARAM1, TOP2A, TP53BP2, TP53I3, TP53INP1, TP53INP2, TPCN1, TPP2, TPPP, TPX2, TRAF1, TRAF3, TRAFD1,
TRAIP, TRAK2, TRHR, TRIM2, TRIM36, TRIM59, TRIM62, TRIM67, TRIM7, TRIM74, TRIOBP, TRMU, TRNP1, TROAP, TRPV1, TRPV3, TSNAXIP1, TSPAN33, TSPYL1, TTBK2, TTC13, TTC21B, TTC23, TTC38, TTF2,
TTI1, TUBB4B, TUBB6, TUBG1, TUBGCP6, TULP3, TUT4, TWSG1, TXNDC12, TXNDC16, TXNIP, TXNRD1, TYMS, TYSND1, UBALD2, UBAP2, UBE2C, UBE2G2, UBE2S, UBE2T, UBR1, UBR2, UBR3, UBR7, UBTD2,
UBXN2A, UBXN7, UCP1, UGT8, UHMK1, ULBP2, UNC13B, USP37, USP38, USP48, USP49, UXT, VAMP1, VANGL1, VASH1, VEGFA, VEZT, VMP1, VPS13D, VPS26B, VSIG10, VTI1A, VWA5B2, WDCP, WDPCP,
WDR26, WDR47, WDR62, WDR7, WDR76, WDR91, WDTC1, WNK1, WRN, WSCD1, WWC1, WWC2, WWC3, XKR7, XPO7, XRCC2, XRN1, XXYLT1, YBX2, YIPF1, YPEL1, ZBTB21, ZBTB44, ZC2HC1A, ZCCHC12,
ZCCHC14, ZCCHC2, ZCCHC24, ZDHHC13, ZDHHC14, ZER1, ZFAND4, ZFP36L2, ZFPM1, ZFTRAF1, ZFYVE1, ZKSCAN2, ZNF136, ZNF250, ZNF260, ZNF280C, ZNF318, ZNF319, ZNF331, ZNF345, ZNF445, ZNF483, ZNF486, ZNF530, ZNF589,
ZNF611, ZNF619, ZNF664, ZNF687, ZNF695, ZNF728, ZNF730, ZNF761, ZNF79, ZNF83, ZNRF2, ZNRF3, ZSCAN20, ZSCAN29, ZSWIM6, ZSWIM8, ZWINT, ZXDB, ZXDC, ZYG11B, ZZEF1

Down-regulated or lower (1152):
AARS1, ABCA1, ABCA12, ABCC2, ABCC3, ABHD2, ABL2, ABLIM3, ABT1, ACIN1, ACLY, ACO1, ACP2, ACSL4, ACSS2, ACTBL2, ACTR1B, ACTR2, ACTR3, ADA, ADAM19, ADAMTSL4, ADCY7, ADCY8, ADGRE5,
ADGRF4, ADGRG1, ADGRL1, ADH5, ADSL, ADSS2, AGPAT4, AGTRAP, AHDC1, AIF1L, AK1, AK5, AK8, AKAP12, AKR1B1, ALDH18A1, ALDH1B1, ALDH1L2, ALG13, ALOX5AP, ALPK2, AMIGO2, AMMECR1, AMPD2, AMZ1,
ANK2, ANKLE2, ANKRD24, ANKRD28, ANP32A, ANXA1, ANXA2, ANXA3, ANXA4, ANXA6, AOX1, AP1S1, APBB1IP, APOBEC3C, APOE, AREG, ARFGAP1, ARFGAP3, ARHGAP1, ARHGAP23, ARHGAP31, ARHGAP4, ARHGAP40, ARHGAP8, ARHGEF16,
ARHGEF25, ARL4C, ARL6IP5, ARMC6, ARMC9, ARMCX2, ARMCX3, ARPC4-TTLL3, ARSL, ASB1, ASIC1, ASPNAT, ASS1, ASTN2, ATAD3A, ATF4, ATIC, ATOSB, ATP10A, ATP1A4, ATP2B4, ATP5MC2, ATP5PB, ATP6V1B2, ATP8B2,
ATP9A, ATXN10, AXL, B4GALNT4, B4GALT2, BABAM1, BABAM2, BCAR3, BCAT1, BCHE, BCKDK, BCL11B, BCL2L13, BCL3, BCO2, BDH1, BDNF, BET1, BEX3, BID, BIN1, BMP1, BRINP1, BTBD10, BTBD19,
BZW2, C11orf98, C12orf57, C14orf119, C1D, C1orf116, C1QTNF6, C1R, C3, C8orf58, CA9, CABLES1, CACNB3, CALCR, CALD1, CAMTA2, CAP1, CAPN2, CAPZB, CARMIL1, CARS1, CARS2, CAV1, CBR1, CC2D2A,
CCBE1, CCDC71, CCDC71L, CCDC80, CCDC9B, CCN3, CCN5, CCNB1IP1, CCND1, CCND2, CCT3, CCT4, CCT6A, CD109, CD151, CD22, CD63, CDA, CDC42EP1, CDH15, CDH6, CDK4, CDK5, CDKN1C, CDKN2A,
CDR2L, CEBPD, CEP250, CFH, CGNL1, CHCHD10, CHD3, CHI3L1, CHRDL1, CHST15, CHST3, CLDN11, CLDN12, CLDN2, CLIC1, CLMP, CNBP, CNKSR1, CNN2, CNOT6L, CNPY2, CNRIP1, COA7, COL11A1, COL1A1,
COL27A1, COL6A1, COL8A1, COL8A2, COPA, COPB1, COPB2, COPG1, COPS6, CORO1B, COTL1, COX15, COX4I1, CPA4, CPEB2, CPM, CPNE7, CRCP, CREB3L1, CRISPLD2, CRYAB, CRYBG2, CRYZ, CSDC2, CSNK1A1,
CSNK1D, CSRP2, CTHRC1, CTSC, CTSS, CTTN, CUL4A, CUL7, CUTA, CUX1, CXCL5, CXCL8, CXXC1, CYB5A, CYBA, CYBRD1, CYP24A1, CYP27C1, CYRIA, CYTL1, DAB2, DAPK3, DBNDD1, DCLK1, DCN,
DCTPP1, DDX3X, DDX54, DEMA1, DENND2B, DERA, DHX34, DKK1, DKK3, DMKN, DNAAF5, DNAJB2, DNMT3A, DOCK3, DOK4, DOP1B, DSE, DSTN, DTD1, DTX3, DUSP10, DUSP7, DUSP9, DYSF, ECH1,
EDN1, EEF1A1, EEF1A2, EEF1B2, EEF1G, EEPD1, EFEMP1, EFHD2, EHD1, EIF2S1, EIF2S3, EIF3B, EIF3D, EIF3G, EIF3I, EIF4B, EIF4E2, EIF5AL1, EIF6, ELFN2, ELOVL6, ELP2, EMP3, ENO3, ENPP2,
ENTPD3, ENTREP3, EPHA4, EPHB1, ERBB2, EREG, ESD, ESRRG, ETF1, F2RL1, F3, FAM114A1, FAM171A1, FAM20C, FARSA, FAT4, FBL, FBLN2, FBXL19, FBXO32, FBXO46, FDPS, FGF13, FGFBP1, FGFR1,
FHL2, FIS1, FKBP10, FKBP14, FKBP1A, FKBP7, FKBP8, FLRT3, FMNL1, FN1, FNIP2, FOLR2, FOSL2, FOXA3, FOXP1, FPR1, FREM2, FRMD6, FRMPD3, FSD1, FTSJ1, FUOM, FUT9, G0S2, GAA,
GALE, GALNTL6, GARS1, GART, GASK1B, GBGT1, GBP1, GBP2, GCG, GFPT1, GFRA1, GFUS, GJA1, GLI2, GLIPR1, GLRX3, GMNN, GNG11, GNL3L, GNPDA1, GOLGA2, GOLT1B, GPAT3, GPC4, GPER1,
GPNMB, GPR132, GPR162, GPR173, GPX8, GRAMD4, GREB1, GREM1, GRIK5, GRIN2B, GRSF1, GSR, GSTK1, GTF2I, GTF2IRD1, GTF3C6, GTPBP4, GUCY1A1, GUCY1B1, GULP1, GYPC, H2AC6, H2BC12, HACD1, HBP1,
HDAC1, HDAC9, HERPUD1, HIVEP1, HKDC1, HLA-DMB, HMGA1, HMGCR, HNRNPA1, HOGA1, HOMER2, HOXB3, HPD, HPN, HRNR, HS1BP3, HSD17B12, HSD3B7, HSF1, HSF2BP, HSPA4, IARS1, IFI44L, IGDCC4, IGF2BP1,
IGFBP3, IGFBP4, IGFBP5, IGFBP6, IL20RB, IL31RA, IMP4, IMPDH1, INAVA, ING4, INHBA, INHBE, INSIG1, IPO4, IRF9, IRS1, IST1, ITGA3, ITGA5, ITGAV, ITGB6, IVNS1ABP, JADE1, JAG1, JARID2,
JAZF1, KALRN, KCNH1, KCNH8, KCNIP1, KCNJ15, KCNJ16, KCNK2, KCNMA1, KCNN4, KCNQ3, KCNQ5, KCTD10, KCTD15, KDELR2, KDM5B, KDM6B, KIF26B, KITLG, KLF7, KRT18, KRT19, KRT7, KRT8, KRT80,
KYNU, LAD1, LAMA1, LAMB1, LAMB3, LAMC2, LAMC3, LARP1, LARS1, LCK, LDB2, LDHB, LDLR, LEPROT, LGALS3BP, LHFPL2, LIMA1, LIMK2, LIN28A, LLGL1, LMAN1, LMCD1, LMO4, LOC102724428, LOC102724560,
LONP1, LOX, LOXL4, LPAR1, LPP, LRATD2, LRFN3, LRP8, LRRC59, LRTM2, LTAP1, LTBP3, LTBP4, LUM, LYPLA2, LYRM4, LZTS2, MACROH2A2, MAF, MAGED1, MAGED2, MAML2, MAP3K1, MAP7D1, MAP7D2,
MAPK13, MAPK8IP2, MAPRE1, MARS1, MATN3, MBOAT7, MDK, MEAK7, MECOM, METTL13, METTL8, MEX3A, MFAP2, MFSD1, MGAT5B, MGLL, MICAL1, MICALL1, MIOX, MISP, MLKL, MLLT11, MLPH, MMADHC, MMP1,
MMP14, MMP16, MMP24OS, MMP7, MMS19, MN1, MOCOS, MOGAT3, MORC4, MORF4L2, MOV10, MPG, MPST, MRAS, MRPL13, MRPL15, MRPL30, MRPL45, MRPS18B, MRPS7, MRS2, MRTO4, MSANTD3, MTA1, MTHFD1,
MTHFD2, MTSS2, MVP, MXRA8, MYBBP1A, MYL1, MYL9, MYLK, MYO1B, MYO1E, MYOF, MYOM3, MYRF, NAA38, NACA, NACC2, NAGLU, NARS1, NAT14, NAT9, NCAPG, NCDN, NCKAP5, NCOR2, NCS1,
NDRG4, NDST1, NDUFAB1, NDUFS2, NEDD9, NEK3, NEK6, NGF, NID2, NIPSNAP1, NKX2-4, NLE1, NMD3, NME1, NME2, NME4, NOL4L, NOTCH3, NPC1, NPM1, NPM3, NPR1, NPY1R, NR2F2, NR3C2,
NREP, NRP1, NRP2, NSUN2, NT5DC2, NUAK1, NUDT3, NUDT5, NUMBL, NUPR1, OAF, OCIAD2, ODAPH, OGFRL1, OLFML3, OPLAH, OSBPL2, OSTC, OTUB2, OXR1, P3H1, PALM2AKAP2, PAPPA, PAPPA2, PAPSS2,
PBX1, PBX2, PCBP4, PCDHA4, PCK2, PCYT1A, PDCD4, PDGFB, PDGFC, PDLIM5, PDLIM7, PEAR1, PES1, PEX26, PFKFB2, PGAM4, PGM1, PGRMC2, PHF23, PHLDA1, PHLDA2, PHLDA3, PINK1, PITPNM3, PITX2,
PLA1A, PLAC8, PLAU, PLB1, PLCH1, PLEK2, PLEKHA4, PLEKHG2, PLEKHG4, PLEKHM1, PLEKHN1, PLEKHO1, PLIN2, PLIN3, PLK2, PLLP, PLOD3, PLPP3, PLPP5, PLPPR2, PLS3, PLSCR3, PLTP, PLXNB1, PLXNB3,
PMEPA1, PML, PMM2, PNKD, PNPLA3, POLDIP2, POLM, POLR3D, POLR3H, POTEF, PPARG, PPARGC1A, PPIF, PPME1, PPP1CB, PPP3CB, PPRC1, PRAG1, PRDX2, PRDX5, PRICKLE1, PRICKLE2, PRKAR1B, PRKCE, PRKCH,
PRKCSH, PRMT1, PROS1, PRPS1L1, PRR5L, PRSS23, PRSS8, PSAT1, PSD3, PSMB5, PSPC1, PSPH, PTGES2, PTGES3L, PTGES3L-AARSD1, PTPN1, PTPRD, PTPRF, PTPRS, PUSL1, PWWP3A, PXDN, PXDNL, PYCR1, PYCR2,
PYCR3, PYDC1, PYGL, QDPR, RAB13, RAB29, RAB31, RABEPK, RACK1, RASAL1, RASAL2, RASL10B, RASSF9, RBKS, RBM3, RBMS3, RCN1, RCOR3, RDH10, REXO2, RFFL, RFX5, RGS14, RGS19, RGS22,
RGS5, RHOBTB1, RHOC, RHOF, RHOT2, RIC8A, RIGI, RIN1, RIOX2, RIPOR1, RLIM, RNASEH1, RNF144B, RNF145, RNF25, RNF7, RPF2, RPL10A, RPL11, RPL13A, RPL14, RPL15, RPL17-C18orf32, RPL18, RPL18A,
RPL19, RPL21, RPL22, RPL27A, RPL28, RPL29, RPL3, RPL31, RPL32, RPL34, RPL35A, RPL36, RPL36A, RPL37, RPL37A, RPL4, RPL5, RPL6, RPL7, RPL7A, RPL7L1, RPL8, RPL9, RPLP0, RPLP2,
RPS10, RPS12, RPS13, RPS14, RPS15A, RPS16, RPS18, RPS21, RPS23, RPS24, RPS27A, RPS28, RPS3, RPS3A, RPS4X, RPS4Y1, RPS5, RPS6, RPS6KA4, RPS7, RPS8, RPS9, RPSA, RRP12, RSL24D1,
RTCB, RUNX2, RUSC2, RXRA, S100A1, S100A2, S100A3, S100A6, S1PR2, SACK1H, SALL2, SAR1A, SARDH, SCAMP5, SCARF1, SCD, SCN3A, SCNN1A, SCO2, SDC1, SDSL, SEC13, SEC24D, SEC31A, SEMA3B,
SEMA3C, SEMA6B, SEMA7A, SEPTIN11, SEPTIN8, SERBP1, SERF2, SERP1, SERPINB7, SERPINE1, SERPINE2, SERPINH1, SERTAD4, SF3A2, SF3B3, SFXN4, SGK3, SGSH, SH2D3A, SH2D5, SH3GL1, SH3PXD2B, SH3RF2, SH3TC2, SHANK2,
SHC1, SHISA5, SHMT2, SINHCAF, SLC11A2, SLC16A12, SLC16A4, SLC17A3, SLC20A1, SLC25A3, SLC2A2, SLC34A2, SLC35A2, SLC35E2B, SLC35H1, SLC37A2, SLC38A1, SLC38A5, SLC39A1, SLC39A14, SLC39A7, SLC3A2, SLC45A3, SLC4A2, SLC4A3,
SLC4A4, SLC50A1, SLC5A6, SLC6A13, SLC6A15, SLC6A8, SLC6A9, SLC7A11, SLC7A5, SLCO5A1, SLFN5, SLITRK5, SLTM, SMARCD3, SMIM44, SMOX, SMYD5, SNAI2, SNCG, SND1, SNU13, SNX12, SOCS5, SORBS2, SORD,
SP140, SPAAR, SPARC, SPATA20, SPATS2L, SPCS3, SPNS1, SPOCD1, SPOCK1, SQOR, SRC, SRMS, SRPRA, SRPX2, SSC5D, SSH3, SSR3, SSR4, STAC, STAT1, STAT5B, STAT6, STC2, STK10, STK32B,
STOML2, STON2, STRA6, STX3, STYXL1, SUCLG2, SULT4A1, SUMF2, SUMO2, SYMPK, SYNC, SYNGR2, SYNPO, SYTL3, TADA3, TAGLN, TANC2, TARS1, TBC1D2, TBL1X, TBL1XR1, TCF21, TCF7L2, TCIM, TCOF1,
TCTA, TEAD2, TENM4, TEX19, TFB2M, TFG, TFPI, TFPI2, TFRC, TGFB1I1, TGFB2, TGFBI, TGFBR2, TGM2, THBS1, THBS3, THRB, TIMM23, TIMM50, TIMP1, TINAGL1, TIRAP, TLE5, TLR6, TM4SF1,
TM4SF18, TM4SF19, TMED3, TMEM139, TMEM154, TMEM164, TMEM184A, TMEM263, TMEM9, TMEM92, TMSB4X, TNFAIP2, TNFRSF1A, TNFSF10, TNIK, TNNC1, TNS1, TNS2, TOMM20, TP53, TP53RK, TPD52L1, TPD52L2, TPM4, TRABD2A,
TRAM2, TRIM16, TRIM38, TRIM39, TRIM46, TRIM55, TRIP6, TRMT5, TRPC4, TRPC4AP, TRPM2, TSC22D3, TSLIG3A, TSPAN1, TSPAN10, TSPAN2, TSPAN4, TSPO, TSR1, TUBA4A, TUBB4A, TWF2, TXN2, TXNDC9, UBA52,
UBALD1, UBASH3B, UBE2E3, UBE2H, UBTD1, UCP2, UFC1, UGDH, UNC13A, UNC13D, UPP1, UQCC1, UTP18, UTP25, VARS1, VASP, VAV3, VCAM1, VCL, VDAC2, VGF, VIM, VLDLR, VOPP1, VSIG2,
VSTM4, WARS1, WARS2, WDFY1, WDR1, WDR13, WDR18, WDR43, WDR45, WDR77, WFDC3, WNT2B, WWTR1, XBP1, XIAP, XPOT, YARS1, YIF1A, YIPF2, YIPF5, ZBTB17, ZBTB2, ZBTB47, ZBTB7A, ZBTB7B,
ZDHHC8, ZEB2, ZFHX4, ZFP36, ZFP36L1, ZFP64, ZMIZ1, ZMYND8, ZNF217, ZNF384, ZNF407, ZNF444, ZNF462, ZNF467, ZNF516, ZNF532, ZNF579, ZNF587, ZNF587B, ZNF618, ZNF627, ZNF629, ZNF783, ZNF805, ZNF827,
ZNF865, ZYX
